BRD-K75100119
Homo sapiens, Harmonizome dataset LINCS L1000 CMAP Chemical Perturbation Consensus Signatures

Set type: small molecule perturbation
Association: gene-small molecule associations by differential expression of gene following small molecule perturbation
Measurement: gene expression by L1000 assay

Increased expression (209):
AKAP10 TRIT1 ULK2 RAE1 LINC00667 MANSC1 NDUFB2-AS1 CRTAM DENR PDSS2 NFYC ZMPSTE24 GOLGA8A GPR19 GTPBP8 IL1B TAF11 DNAJC24 TBC1D30 HESX1 ORC5 STAT4 VSIG10 NFS1 BMAL1
SLC25A16 EXO5 KRABD4 ARL4A STAG3L4 ZNF200 CLCC1 AURKA HOXA10 ZNF45 CSTF1 SNRNP35 GYG1 COPS3 STXBP5L TBL2 ZFP64 PRPSAP2 TNIP3 DECR1 PCLO PTBP2 TOP3A PNMA1 TYW1
TTI1 SPAG16 DNAJB12 ASIC2 PKDREJ CACNA1D MIA3 ZSCAN16 NDRG3 FAM50B MED8 GINS2 PPIE DEGS1 BRD9 RRM2 ZFPM2 ZFAND6 AIRIM GUSB PYROXD1 DROSHA SUPT4H1 ZSCAN12 MDH2
SFI1 GABRG2 YARS2 ERI2 MTCL2 NAA40 CNOT2 GTF2E1 PID1 PRND TRIM33 ARGLU1 HEATR3 CD6 SLC6A2 ETV1 PLAGL1 KARS1 GMNN ZNF764 NGLY1 CSTF2T ZCCHC10 MAGEA8 TMEM184C
HIF1A AKAP7 COX11 FASTKD3 GNPTAB RRP15 CBX3 COIL MYT1 DEDD TRIP13 RAD17 RNF34 DHX15 PSG1 KRAS RALYL RANBP17 CLEC7A NEK4 CEP72 ACTR8 SRPRB NUP42 MPP3
FBXO9 BARD1 NDUFS6 ZMYM1 MMACHC EIF2B3 ICOS UPK3B N4BP1 REG1B CHTOP RBM48 PRL RAB5A GRIK2 NUP43 S100PBP ZNF223 FECH RTN1 SRSF11 ERGIC2 NAA50 CFAP69 TRAPPC4
TSNAX EN2 TAX1BP3 ATP5MF WTAP METTL1 IFNG ZNF226 STIL ROBO1 RASL11B ZC3H12A HCFC2 RALGAPA1 HNRNPUL1 LIN7C CTSW TAF4 ADAP2 PRKD1 SAYSD1 PPP1R17 PRPS1L1 SYT17 MTCH2
CERK KAT2B CDK5RAP1 TIMM9 KRIT1 RGS7 IL7R GPR171 BCL2L1 TEAD1 PEX12 EPPIN MAP2K4 ZKSCAN4 NOVA1 CEP76 HSD11B1 CEP15 STRAP POLG2 GFOD3P TNN SP2 CXCL3 MAGOHB
RMDN3 CENPT ACP3 FGF12 RBPJ ZBTB24 PIK3CD CDC73 RBL1

Decreased expression (204):
ZNF395, PPARA, ARL4C, PGF, APH1A, SMU1, THRAP3, CDK2, SCTR, GRK2, FCGRT, PER3, CTSZ, SOX2, ZC3H13, GLUD2, SEC14L2, NCBP1, METRN, PTTG1IP, CD177, PRODH, PLPPR3, YWHAH, EPHB6,
WNT5B, PEX16, UBE2A, HMOX1, CDK5RAP2, CRLF1, CALR, PTPRK, HTRA1, DCAKD, YKT6, RAB5C, FNDC3B, CDC37, TMEM259, DEFA6, ITGB6, MTA2, STX10, TEF, CHRNE, IGFALS, AGL, HNRNPUL2, ADCY8,
GUCA2A, SNN, HRAS, HSPB1, MAG, NUDT3, UCP3, BARX2, PPP1R3C, B3GNT2, RAC3, IL36R, AKT2, SLC52A1, ITGA6, CWF19L1, IGF2-AS, ENDOD1, FGFR2, SLC2A10, SPAG8, WNT6, B4GALT1, UBTD1, CERS2,
PMVK, RAB14, KCNN3, LAMTOR2, GSN, UNC5B, PSD4, ZNF787, VPS13D, TMEM121, HLA-B, EVX1, OSTF1, CACNA1E, ST6GALNAC4, GNB2, CLTB, DLG1, HNF1A, ESPN, PRKAG2, SLC16A8, SH3BP2, SIX5, GUCA2B,
ARMC6, PER1, RAC2, RXRG, ZNF385D, TBL1XR1, MAP3K2, COXFA4L2, AQP8, MYO1B, NTN3, PYY, MRPL23, MNMIP1, KCNQ1DN, ARSD, LLGL1, RNH1, ITPRID2, CA2, FLNA, CDK5R2, MGP, SLC27A6, CDKN2A,
ANXA6, SH3BP5, DBP, RIN3, PDE1B, KRT6B, VILL, SLC1A2, SLC16A1, TOM1L2, UNC93A, GFRA2, ANP32E, MAPK14, INHBA, ELANE, TAF4B, HSPA4, FARSA, RGS9, TRIP11, OTUD7B, RETN, HEYL, PDE8A,
TOLLIP, LYPLA2, SRSF1, CDK18, HOXB8, AP3B1, SEPTIN4, ELAVL1, SPACA9, ATP8B2, HP1BP3, HBE1, HSP90AA1, RSU1, CANX, CDH4, LSS, TLX2, ABCD4, GLUL, NNT, PPIL6, TCF15, DUOX1, MYB,
RPS20, PPP6R1, MDFI, P4HB, FUT7, PPIB, ZNF428, DAD1, MEGF8, ACLY, MAP3K1, FAM215A, DTX4, VIM, CALCRL, AGPS, TBCA, CAV1, TTYH1, HS6ST1, UCN, BICD2, ACTN1, GNA13, RGS5,
ANKRD1, FAM182A, ZNF219, ARAP1
